Gene list: CPC006 SW948 6H-BRD-K64642496-40.0
Species: Homo sapiens
Database: Enrichr library LINCS L1000 Chem Pert
Set type: genes differentially expressed after treatment with a drug or compound
Resource: https://clue.io/

Up-regulated or higher (67):
- P2RY2 (purinergic receptor P2Y2)
- HSPA1L (heat shock protein family A (Hsp70) member 1 like)
- IL22RA1 (interleukin 22 receptor subunit alpha 1)
- HUS1 (HUS1 checkpoint clamp component)
- MVB12B (multivesicular body subunit 12B)
- PRR5 (proline rich 5)
- RTN3 (reticulon 3)
- TM4SF1 (transmembrane 4 L six family member 1)
- KDM5B (lysine demethylase 5B)
- TRIM13 (tripartite motif containing 13)
- IFT81 (intraflagellar transport 81)
- HTR5A (5-hydroxytryptamine receptor 5A)
- DDX42 (DEAD-box helicase 42)
- MAP2K2 (mitogen-activated protein kinase kinase 2)
- PPIA (peptidylprolyl isomerase A)
- TM9SF2 (transmembrane 9 superfamily member 2)
- ADH5 (alcohol dehydrogenase 5 (class III), chi polypeptide)
- COL4A3 (collagen type IV alpha 3 chain)
- MTMR7 (myotubularin related protein 7)
- NCR3 (natural cytotoxicity triggering receptor 3)
- CCKAR (cholecystokinin A receptor)
- MAT2A (methionine adenosyltransferase 2A)
- IL17RC (interleukin 17 receptor C)
- NBR1 (NBR1 autophagy cargo receptor)
- FOXM1 (forkhead box M1)
- CMAS (cytidine monophosphate N-acetylneuraminic acid synthetase)
- NR3C1 (nuclear receptor subfamily 3 group C member 1)
- ADCYAP1 (adenylate cyclase activating polypeptide 1)
- KIF18B (kinesin family member 18B)
- COCH (cochlin)
- DLEC1 (DLEC1 cilia and flagella associated protein)
- PKP3 (plakophilin 3)
- LOXL2 (lysyl oxidase like 2)
- C2CD5 (C2 calcium dependent domain containing 5)
- ITGA2B (integrin subunit alpha 2b)
- ALG12 (ALG12 alpha-1,6-mannosyltransferase)
- KRT5 (keratin 5)
- LETM1 (leucine zipper and EF-hand containing transmembrane protein 1)
- ADCY2 (adenylate cyclase 2)
- NRXN2 (neurexin 2)
- IGFALS (insulin like growth factor binding protein acid labile subunit)
- PPFIBP2 (PPFIB scaffold protein 2)
- PRNP (prion protein (Kanno blood group))
- PLPBP (pyridoxal phosphate binding protein)
- P2RY14 (purinergic receptor P2Y14)
- KCNK5 (potassium two pore domain channel subfamily K member 5)
- GTPBP8 (GTP binding protein 8)
- TBX10 (T-box transcription factor 10)
- RBCK1 (RANBP2-type and C3HC4-type zinc finger containing 1)
- IDH3A (isocitrate dehydrogenase (NAD(+)) 3 catalytic subunit alpha)
- TACC2 (transforming acidic coiled-coil containing protein 2)
- CBLL1 (Cbl proto-oncogene like 1)
- NUP133 (nucleoporin 133)
- PRPF4 (pre-mRNA splicing tri-snRNP complex factor PRPF4)
- NEU2 (neuraminidase 2)
- KCNJ12 (potassium inwardly rectifying channel subfamily J member 12)
- APEH (acylaminoacyl-peptide hydrolase)
- ING1 (inhibitor of growth family member 1)
- ATP6V0A1 (ATPase H+ transporting V0 subunit a1)
- INF2 (inverted formin 2)
- LAMP2 (lysosome associated membrane protein 2)
- CFH (complement factor H)
- PATJ (PATJ crumbs cell polarity complex component)
- CRBN (cereblon)
- SNHG20 (small nucleolar RNA host gene 20)
- ATXN2L (ataxin 2 like)
- IFI44L (interferon induced protein 44 like)

Down-regulated or lower (63):
CHI3L1, SOD2, ERC2, GOLPH3L, ACTG1, EIF1B, CPLANE1, DPYD, ATP2B2, GTSE1, DSG2, PAK6, SLC38A7, BMP2K, CHERP, CHKA, CSNK1A1, ATP6V0A2, BNC2, CCL5, RFPL2, IGHM, ANKRD36BP2, NREP, HFE,
PLXNA1, ASPH, GP2, EML3, AP3S2, ACTC1, MYBL2, SCP2, DAXX, KNOP1, DPY19L2P2, SIKE1, SRC, CDK5RAP3, EHMT1, HSPH1, ESRRA, DNPH1, CRB1, CD7, ATG3, ZNF586, PLXDC1, AKR1C1, DICER1,
MELK, NOP14-AS1, DHDDS, ZNF862, SLC3A2, ADM, SLC22A1, CIB2, CACNB1, ABCF3, CORO1A, SSTR3, RPL18
